Organism: Homo sapiens
Source: Enrichr library L1000 Kinase and GPCR Perturbations
Set type: genes differentially expressed after knockdown, knockout, mutation or overexpression of the named gene
Resource: https://clue.io/

Up-regulated or higher (300):
GAPDH, MT4, PHF8, RORC, TNFSF8, GRAP, RUNX2, TCF20, CSNK1E, KPNA1, ENTREP2, OR6A2, ATP10A, CCR9, M6PR, NACA, URB1, SLC6A20, CHST5, GPR137, TNFSF15, LRRC75B, RHD, IKZF2, LMAN1L,
PEX5, KIF26B, BMAL1, MAPRE3, ICOSLG, NPC1L1, INVS, GRIN2B, CYLD, FLJ20712, FETUB, ATG10, CPLX2, DCAF1, HCN4, GTF3C5, BTBD18, BCL3, CDX1, NUP214, MYCNOS, SGCD, FBXW4P1, MYOC, LPCAT3,
FUT2, NR2E1, RHO, PVT1, TBL1Y, NEUROD4, PMFBP1, H2AP, ELOVL5, HIGD2A, NT5M, MTNR1B, NOX3, MDM2, NPY6RP, TEX28, VWA7, SENP5, PCDHB1, KIAA1654, HPS1, DRD2, P2RY4, GSK3A, ADAP1,
HLA-DRB6, PSG1, XKR8, GP9, ADAMTS12, HS3ST3B1, MTMR8, YWHAH-AS1, RFPL2, PITX3, ARFGEF2, OR52A1, CCN4, RNF185, HMHB1, NSUN7, PCDHA2, KIAA0509, MAP1A, B3GALT5, VEZF1, ATP12A, UBXN1, AIPL1, MS4A5,
DRICH1, WAS, ZFYVE9, TBKBP1, FAM13C, HNF4A, LOC729164, GNPTAB, TBX4, LYPLA2, IL23A, MATN1, CDH4, PPBPP2, HMGXB3, RNF123, CYP1A2, FTH1, EYA3, MBL1P, C5AR2, ZNF280B, SLC22A14, IL17A, TRIM10,
MYO7B, NEU3, NEU2, CTDSP1, ST8SIA2, MASP1, MAGEB3, ADAMTS8, CSF1, ADGRV1, KRT19P2, STXBP6, OR12D2, SPRYD7, LPAL2, KRTAP5-9, KIR3DL1, SYT12, MDFI, ASMTL-AS1, RASSF7, NXPH3, ZNF609, HHLA1, B3GNT4,
ACTG1, CHRNB3, KRT32, COX6C, ZNF384, TIMM17B, PREX2, RPL17, MCM3AP, FUT6, NR2C1, KIR2DS5, FLJ11292, ASH1L, SMG6, PKD2L2, SRC, PLEKHM1, DNAH2, SLC11A2, TCF7, RRH, USP29, ELK4, BTRC,
DYRK1A, AVPR1B, OR2J3, LOC79015, RAD54L2, WSCD2, BTG4, TUBA1B, BCL7A, SCNN1G, OR7C1, ZNF710, INSRR, MMP19, RARA, CHAT, EMILIN2, GPR12, MBD2, ADAM29, TLL2, CER1, MAS1, TBC1D29P, NCOR2,
PIAS1, VPS13C, CYLC1, OR7A10, CCDC7, EPO, STAT5A, SEC14L3, NPFFR1, FAM76A, FRMD8, MOGAT2, SMAD5-AS1, NKIRAS2, ZNF668, SLC28A2, RNF39, RLBP1, OCLM, ID2B, DEDD, CNOT4, MID2, GPR31, FKBP8,
AKAP13, CAPN10, SUMO4, PCID2, MLXIP, TMEM242, GABRA4, SP4, RPS6KA6, FGF23, USP2, RMC1, OR7E156P, MIER2, KLHL35, TMUB2, PPM1A, GNA12, IFNA16, LGALS13, ZNF79, AKAP5, GRIP2, PIGR, GRM7,
ADRA1A, IL17RC, SHISAL1, ASCL3, SETD4, ITGB1, PDE4C, LOC441601, PPARD, EIF2S2, RIN3, PCSK5, LATS1, CCIN, CHRNB4, IL3, RPS28, ACAP2, HECW1, ADNP2, ZNF355P, UBOX5, VAC14, NAT2, CCDC87,
MAPKAPK5-AS1, CRADD, ULK4, E2F4, NPHP1, CASP10, EFCC1, SLC17A4, MED25, GPR50, NR2F6, C14ORF56, GALNT8, SLC30A4, EIF1, THRB, RPS20, PARVA, NFATC1, ALDOA, BAIAP2L2, SLC7A4, CHRNE, SP2, MAPK7

Down-regulated or lower (300):
ABCC8, ABI2, ABI3BP, ACTL6B, ADAM3A, ADRA1D, ANKRD53, ANP32CP, AOAH, AP4S1, AQP2, ATG7, ATP8B3, BEGAIN, BMP10, BPNT1, BRSK2, BTF3P11, C19orf73, C1GALT1C1, C2CD2L, C2CD3, CALML3, CASR, CAST,
CBARP, CCAR2, CCDC134, CCNE2, CDC23, CDC25C, CDY1, CEP162, CEP164, CEP41, CHRD, CLASP2, CLCNKB, CNGB1, COL19A1, CPAP, CRACDL, CROCCP3, CRYBA1, CRYBG2, CSNK1G1, CYSLTR1, CYSLTR2, CYTH3, DAGLA,
DCAF13, DCTN1, DGCR6L, DLGAP2, DNAJC16, DRD4, DSTYK, DUS2, DUSP21, DUX4L8, EFCAB11, EFR3B, EMC1, EMX1, ENOPH1, F2RL3, FAM182A, FAM182B, FBXO22, FBXO4, FGF22, FKRP, FLJ13224, FLJ21369, FUT7,
GALR2, GARNL3, GBX2, GDAP1, GDNF, GIPR, GLI2, GNAT3, GNL3LP1, GOLGA8G, GPATCH2L, GPD2, GPR107, GPR25, GRK1, GTPBP4, H1-1, H2AC18, H2BC11, H3-4, H4C13, H4C6, HCG9, HDAC3, HES2,
HIC1, HNRNPA2B1, HNRNPA3P1, HNRNPD, HNRNPU, HOXA6, HOXB8, HOXD12, HS6ST1, HSP90AA1, HYDIN, IFNA8, IL27RA, ILF3, IMPG2, INTS1, INTS3, KCNA6, KCNH1, KCNH6, KCNJ1, KIF1C, KIF20B, KIF24, KRT3,
KRT9, KRTAP1-3, KRTAP4-7, L3MBTL1, LARP4B, LILRP2, LOC100130354, LOC100287483, LOC100506571, LOC1720, LOC399904, LRAT, MAG, MAGEB4, MAGEC3, MAPK4, MC3R, MIIP, MIR600HG, MIR622, MMP16, MORC1, MRPL28, MRPS16, MST1L,
MTHFR, MTNR1A, MYCBP, MYH13, MYL10, MYO3A, MYO7A, MYT1, NCDN, NCR1, NCR2, NDUFAF7, NEURL1, NEUROG1, NEUROG2, NKX2-8, NKX6-1, NOL10, NOVA2, NRF1, NTN1, OAZ1, OCM2, OPRL1, OR10H2,
OR1F2P, OR3A2, OR7E19P, OSGEP, OSGEPL1, P2RY2, PARP2, PAX3, PBOV1, PCDH11X, PCDHA10, PDE1B, PDE3A, PDE6C, PDSS2, PDX1, PHKA2, PLSCR2, PMCHL1, POFUT1, POLG, POU2F3, POU3F4, PPARA, PPIA,
PPIAL4A, PPP1R37, PPP2CB, PRDM9, PRPF31, PSORS1C1, PSTPIP1, PTCH2, RABEP1, RAD17, RAD21L1, RAF1, RBBP9, RBM34, REEP5, RFC1, RGS7, RIMS2, RPE, RPL24, RPL7, RPL8, RPS16, RPS25, RPS5,
RPS6, S1PR2, SAFB, SIGLEC5, SIGLEC8, SIRPB1, SIRT5, SKIC3, SKP1, SLC12A3, SLC15A1, SLC18A1, SLC19A1, SLC22A13, SLC22A17, SLC22A6, SLC22A8, SLC34A1, SLC68A1, SLC6A11, SMIM2, SNAPC3, SNTG2, SOX14, SOX30,
SPATA6L, SRY, SSTR5, ST7L, ST8SIA3, SYCE1L, TACR1, TAS2R10, TAS2R3, TAS2R9, TBX1, TCP10L3, THAP3, TLR6, TMC7, TMED1, TMEM53, TNP2, TREH, TREML2, TRPC7, TRPM1, TSR3, TTC38, TUBB7P,
TUBGCP5, TXNDC15, U2SURP, UCP3, USH2A, VENTXP1, VHL, VPS28, WASHC5, WNT3, WRAP73, XYLB, ZCCHC4, ZDHHC17, ZFP64, ZFR2, ZKSCAN4, ZNF157, ZNF225, ZNF362, ZNF41, ZNF440, ZNF674, ZPR1P1, ZSCAN12

Gene set: CLK4 knockdown 96h PC3
